# CPC004 PC3 24H-immethridine dihydrobromide-10.0

Organism: Homo sapiens
Source: Enrichr library LINCS L1000 Chem Pert
Set type: genes differentially expressed after treatment with a drug or compound
Resource: https://clue.io/

Up-regulated or higher (34):
ADRA1A, ALOX5AP, ARHGAP12, BEGAIN, BTF3P11, CHAC1, CXCR4, GABPB1, HFE, HTR5A, HUNK, IL16, INO80B, ITGB3, KATNA1, MPZL1, NR0B1, NR0B2, NR2F6, OAT, OSBPL7, PCLAF, PGAM1, PKLR, PMPCA,
PNLIPRP2, SLC27A3, ST3GAL6, TBC1D1, TCP11L1, TJAP1, ULK2, WNT7A, WSB2

Down-regulated or lower (16):
- ADGRB1 (adhesion G protein-coupled receptor B1)
- ARID1A (AT-rich interaction domain 1A)
- ATAD2 (ATPase family AAA domain containing 2)
- ATF4 (activating transcription factor 4)
- BAHD1 (bromo adjacent homology domain containing 1)
- BPESC1 (blepharophimosis, epicanthus inversus and ptosis candidate 1)
- BTG3 (BTG anti-proliferation factor 3)
- C6orf62 (chromosome 6 open reading frame 62)
- CCNF (cyclin F)
- CIB2 (calcium and integrin binding family member 2)
- DDX27 (DEAD-box helicase 27)
- GNAT1 (G protein subunit alpha transducin 1)
- MAMLD1 (mastermind like domain containing 1)
- NMT1 (N-myristoyltransferase 1)
- PPP1R17 (protein phosphatase 1 regulatory subunit 17)
- WDR26 (WD repeat domain 26)
